3-acetamidocoumarin-4601
Homo sapiens, Harmonizome dataset CMAP Signatures of Differentially Expressed Genes for Small Molecules

Set type: small molecule perturbation
Association: gene-small molecule associations by differential expression of gene following small molecule perturbation
Measurement: gene expression by microarray

Increased expression (99):
ABCA2, ADCK2, ARHGEF2, ARHGEF26, ASPHD1, ATP2A3, AVPR1A, B9D1, C2CD2L, C8orf44, CACNA1I, CD47, CDH1, CDKAL1, CEP135, CLCN4, COL14A1, COL7A1, CREM, CROCCP3, CRY2, CYP2J2, CYP3A4, DGKE, DGKQ,
DNMT3A, DPF3, EGR2, ETV1, FBXW7, FRZB, GAS7, GK3, GNG7, GOLGA6A, GPLD1, HIRA, HNRNPH1, HOXB6, IQCC, ITGA7, JAG1, JAK3, KCNJ5, KIAA0040, KLHL22, KRIT1, KRTAP9-9, MAP3K13, MBNL3,
MIA2, MSLN, MTCL2, MTMR3, MTSS2, NEK9, NHERF2, NNMT, NR4A1, OR12D2, PACSIN3, PDE4B, PDE4DIP, PEX3, PIP5K1A, PKN2, PLAG1, PLEK, PNPLA4, PRDM14, PRKG1, PSORS1C1, PTGDS, PTPRB, REEP2,
RGS7, RPL13, RPS3A, RPS6KB1, SATB2, SGCD, SLC16A6, SRSF1, ST14, SYN2, TBC1D30, TBL2, TCL6, TFAP2C, TLX3, TMT1A, TNFSF15, TRD, TRMT44, UNC5B, WDR62, XPNPEP1, YTHDC2, ZNF235

Decreased expression (99):
- ARHGEF16 (Rho guanine nucleotide exchange factor 16)
- ARMCX2 (armadillo repeat containing X-linked 2)
- ATP1A3 (ATPase Na+/K+ transporting subunit alpha 3)
- BEX1 (brain expressed X-linked 1)
- BNC1 (basonuclin zinc finger protein 1)
- BRINP2 (BMP/retinoic acid inducible neural specific 2)
- C22orf46P (chromosome 22 open reading frame 46, pseudogene)
- CDH7 (cadherin 7)
- CDKN1A (cyclin dependent kinase inhibitor 1A)
- CIDEC (cell death inducing DFFA like effector c)
- CINP (cyclin dependent kinase 2 interacting protein)
- CLBA1 (clathrin binding box of aftiphilin containing 1)
- CLSTN3 (calsyntenin 3)
- COL9A3 (collagen type IX alpha 3 chain)
- CORO1A (coronin 1A)
- CPED1 (cadherin like and PC-esterase domain containing 1)
- CPZ (carboxypeptidase Z)
- CRADD (CARD and death domain containing adaptor protein)
- CXCL3 (C-X-C motif chemokine ligand 3)
- CYP7B1 (cytochrome P450 family 7 subfamily B member 1)
- DBNDD1 (dysbindin domain containing 1)
- DSPP (dentin sialophosphoprotein)
- DUSP10 (dual specificity phosphatase 10)
- EHMT1 (euchromatic histone lysine methyltransferase 1)
- ELOA2 (elongin A2)
- ELSPBP1 (epididymal sperm binding protein 1)
- EN2 (engrailed homeobox 2)
- ERO1B (endoplasmic reticulum oxidoreductase 1 beta)
- FAM204A (family with sequence similarity 204 member A)
- FGF23 (fibroblast growth factor 23)
- FHIP2B (FHF complex subunit HOOK interacting protein 2B)
- GAS2 (growth arrest specific 2)
- GPX2 (glutathione peroxidase 2)
- H1-3 (H1.3 linker histone, cluster member)
- H2BC14 (H2B clustered histone 14)
- H4C1 (H4 clustered histone 1)
- HOXC4 (homeobox C4)
- HOXC8 (homeobox C8)
- HROB (homologous recombination factor with OB-fold)
- HSF2BP (heat shock transcription factor 2 binding protein)
- IFT54 (intraflagellar transport 54)
- IL2 (interleukin 2)
- INCENP (inner centromere protein)
- JUNB (JunB proto-oncogene, AP-1 transcription factor subunit)
- KCNA6 (potassium voltage-gated channel subfamily A member 6)
- KCNJ2 (potassium inwardly rectifying channel subfamily J member 2)
- KCNN1 (potassium calcium-activated channel subfamily N member 1)
- LAMC3 (laminin subunit gamma 3)
- LHPP (phospholysine phosphohistidine inorganic pyrophosphate phosphatase)
- LIME1 (Lck interacting transmembrane adaptor 1)
- LOC202181
- MAGI1 (membrane associated guanylate kinase, WW and PDZ domain containing 1)
- MBL1P (mannose binding lectin 1, pseudogene)
- MEGF8 (multiple EGF like domains 8)
- MGP (matrix Gla protein)
- MINDY1 (MINDY lysine 48 deubiquitinase 1)
- MNMIP1 (manchette microtubule inner protein 1)
- MT1M (metallothionein 1M)
- MX1 (MX dynamin like GTPase 1)
- MXD3 (MAX dimerization protein 3)
- MYL5 (myosin light chain 5)
- NDP (norrin cystine knot growth factor NDP)
- NEUROD4 (neuronal differentiation 4)
- NPFFR1 (neuropeptide FF receptor 1)
- NPY6RP (neuropeptide Y receptor Y6, pseudogene)
- OSMR (oncostatin M receptor)
- PACS1 (phosphofurin acidic cluster sorting protein 1)
- PDE6B (phosphodiesterase 6B)
- PDE6C (phosphodiesterase 6C)
- PHEX (phosphate regulating endopeptidase X-linked)
- PID1 (phosphotyrosine interaction domain containing 1)
- PIK3R2 (phosphoinositide-3-kinase regulatory subunit 2)
- PIN1P1 (peptidylprolyl cis/trans isomerase, NIMA-interacting 1 pseudogene 1)
- PKD1L1-AS1 (PKD1L1 antisense RNA 1)
- PPP1R3C (protein phosphatase 1 regulatory subunit 3C)
- PROX1 (prospero homeobox 1)
- RAB4B (RAB4B, member RAS oncogene family)
- RAPGEFL1 (Rap guanine nucleotide exchange factor like 1)
- RELB (RELB proto-oncogene, NF-kB subunit)
- RNF126P1 (ring finger protein 126 pseudogene 1)
- S100A3 (S100 calcium binding protein A3)
- SAYSD1 (SAYSVFN motif domain containing 1)
- SEMA4D (semaphorin 4D)
- SLC35C1 (solute carrier family 35 member C1)
- SLC9A2 (solute carrier family 9 member A2)
- SPATA2L (spermatogenesis associated 2 like)
- STK16 (serine/threonine kinase 16)
- TAF15 (TATA-box binding protein associated factor 15)
- TFAP4 (transcription factor AP-4)
- TINAGL1 (tubulointerstitial nephritis antigen like 1)
- TSKU (tsukushi, small leucine rich proteoglycan)
- TSPAN2 (tetraspanin 2)
- USP20 (ubiquitin specific peptidase 20)
- VEZT (vezatin, adherens junctions transmembrane protein)
- VGF (VGF nerve growth factor inducible)
- ZNF350 (zinc finger protein 350)
- ZNF571 (zinc finger protein 571)
- ZNF667 (zinc finger protein 667)
- ZNF747 (zinc finger protein 747)
